TCEAL2
Homo sapiens, CM4AI KOLF21J CRISPRi Gene Perturbation Atlas, Harmonizome

Up-regulated genes (40):
- A1CF (APOBEC1 complementation factor)
- ABCC9 (ATP binding cassette subfamily C member 9)
- ABLIM3 (actin binding LIM protein family member 3)
- AFTPH (aftiphilin)
- ANKK1 (ankyrin repeat and kinase domain containing 1)
- BATF2 (basic leucine zipper ATF-like transcription factor 2)
- C17orf113 (chromosome 17 open reading frame 113)
- CCR8 (C-C motif chemokine receptor 8)
- COA7 (cytochrome c oxidase assembly factor 7)
- DUOXA1 (dual oxidase maturation factor 1)
- ENSA (endosulfine alpha)
- FCN3 (ficolin 3)
- FGD2 (FYVE, RhoGEF and PH domain containing 2)
- FOXP3 (forkhead box P3)
- GPC5 (glypican 5)
- HSPB6 (heat shock protein family B (small) member 6)
- ICAM5 (intercellular adhesion molecule 5)
- IQSEC2 (IQ motif and Sec7 domain ArfGEF 2)
- KCNE3 (potassium voltage-gated channel subfamily E regulatory subunit 3)
- KLHL33 (kelch like family member 33)
- MAIP1 (matrix AAA peptidase interacting protein 1)
- MAOA (monoamine oxidase A)
- NLRP3 (NLR family pyrin domain containing 3)
- NLRP6 (NLR family pyrin domain containing 6)
- OR56A4 (olfactory receptor family 56 subfamily A member 4)
- OSTN (osteocrin)
- PCP4L1 (Purkinje cell protein 4 like 1)
- PRKACA (protein kinase cAMP-activated catalytic subunit alpha)
- PTPRC (protein tyrosine phosphatase receptor type C)
- RAB25 (RAB25, member RAS oncogene family)
- SHBG (sex hormone binding globulin)
- SLC26A1 (solute carrier family 26 member 1)
- SMAD2 (SMAD family member 2)
- SP7 (Sp7 transcription factor)
- STOML3 (stomatin like 3)
- SULT1A3 (sulfotransferase family 1A member 3)
- TBX20 (T-box transcription factor 20)
- TSPAN32 (tetraspanin 32)
- UBXN1 (UBX domain protein 1)
- ZNF492 (zinc finger protein 492)
